# LJP006 HA1E 24H-QL-XII-47-10

Organism: Homo sapiens
Source: Enrichr library LINCS L1000 Chem Pert
Set type: genes differentially expressed after treatment with a drug or compound
Resource: https://clue.io/

Up-regulated or higher (190):
A2M ABHD3 ADIRF ADM AIF1 ANKRD10 ANKRD12 APOE ARID4B ATF3 AZGP1 BAG3 BCL6 BIK BLNK BRD2 BTG2 C1QA C3 CA2 CCL18 CCL4 CD14 CD163 CD200
CD69 CD83 CDK5R1 CDKN1A CEBPB CHORDC1 CLEC10A CLEC2B COL3A1 CP CPE CRABP1 CXADR CXCL10 CXCL13 CXCL9 CXCR4 DCN DDIT3 DENND1B DNAJA1 DNAJB1 DNAJC12 DUSP1 DUSP2
DUSP4 DUSP6 EFNA1 EGR1 EGR3 ELOVL4 ENPP2 ENTPD1 EPCAM F13A1 FCER1G FCGR1BP FGL2 FMOD FOS FOSB GADD45B GAGE3 GATA3 GEM GNAS GNLY H1-2 H2AC6 H2AC8
H2BC12 H2BC12L H2BC21 H2BC5 H2BC8 HES1 HK2 HLA-DQA1 HLA-DQB1 HMOX1 HSPA1A HSPA6 HSPBAP1 HSPH1 ID1 ID2 ID3 IDO1 IER2 IER5 IFI30 IL10RA IL13RA2 IL1R2 IL2RB
INAVA IRF8 IRS2 ISLR ITM2A JADE2 JMJD6 JUNB KCNJ2 KDM5A KLF4 KLHL24 KLK10 LOC100505650 LPAR6 LYN MAFF MCTP2 MMP7 MMP9 MNDA MS4A4A MS4A6A MUC5B N4BP2L1
NAA16 NCF2 NELL2 NEU1 NID1 NPTX2 NR1H3 NR4A1 NR4A2 NR4A3 NXF1 OLFML1 P2RY14 PCDH17 PEG3 PELI1 PIK3CA PLXDC1 PMAIP1 POLG2 PPP1R15A PRKAR2B PTGER4 RGCC RGS1
RGS16 RGS2 RNASE6 RNMT SAT1 SCGB1D2 SERPINA1 SERPINF1 SERPING1 SFRP4 SLC12A2 SLC2A3 SPARCL1 SPDEF SPRY1 SST ST18 SYNE3 TENM1 TERF2IP TFAP2A TIMP1 TMEM158 TMEM176B TMEM70
TPSAB1 TRBC1 TRIB1 TRIM2 TRIM36 TSPYL2 TWIST1 TXNL4B VAMP1 VSIG4 VWA5A XCL1 ZCCHC2 ZFP36 ZNF331

Down-regulated or lower (98):
ABAT, ABL1, ACTR2, ADAM10, AK4, ALCAM, ASCC3, B4GALT5, BNIP3L, CA12, CALU, CD24, CD58, CD59, CDH2, CKAP4, CLIC4, COA3, COL5A1, CXCL12, DAG1, DCK, DEFB1, DHCR24, DLC1,
DPYSL2, EFEMP1, EGFR, ENO1, F2R, FERMT2, FLNB, FN1, GBE1, GGH, GLIPR1, GLOD4, GNB1, GRB10, GREM1, GSTP1, HOXA5, IGF1R, IGFBP4, KAZN, KIF2C, KLC1, KLF6, LAPTM4B, LEPROT,
LOX, LOXL1, LSM6, MAL, MAP1B, MARCKS, MBNL1, MET, MYH10, NAV2, NEK7, NME4, OXTR, PDGFC, PEBP1, PIP4K2B, PLAT, PLOD2, POP4, PPP3CA, PRSS23, PTX3, RASA1, RCAN1, RPS4Y1,
S100A11, SEC23A, SEMA3C, SEPTIN11, SEPTIN2, SFRP1, SMAD3, SRPX, SYNCRIP, TACSTD2, TBC1D9, TGFBR2, THBS1, TNS1, TPM1, TSPAN3, TUBB3, TXNDC9, UCHL1, UGCG, VEGFC, WDR1, ZNF185
